Silenced gene: H2AC14
Species: Homo sapiens
Database: CM4AI KOLF21J CRISPRi Gene Perturbation Atlas, Harmonizome

Up-regulated genes (222):
A1CF, ABCB11, ABHD16B, ABI3, ACOT12, ALDH8A1, ANKRD31, APAF1, ARFGAP1, ATOH7, ATP5MC1, B3GNT3, BIN2, BMP8B, BOLL, C10orf90, C11orf42, C17orf114, C1orf226, C5orf46, CALHM1, CAPN14, CCDC166, CCDC42, CCL3,
CCN6, CCR6, CD300A, CD300LG, CD96, CDH10, CHKA, CIMAP1B, CLCNKA, CLEC14A, CLEC4D, CLEC9A, CLHC1, CMPK2, CNR2, CNTNAP4, COPZ2, CRHR1, CRYGN, CSTA, CTRB1, CXCL13, CXorf65, DIAPH2, DLL4,
DNAAF1, DNAH10, DNAH12, DNM3, DRAM2, DSG3, EFCAB3, ENPP7, EXOC3L1, F7, FAIM2, FAM209A, FBXO41, FGL1, FNDC1, FOXG1, FOXN4, FPR1, GATA2, GBP3, GFY, GGN, GJB5, GLYAT, GRIA1,
GRIK3, GYPE, H2AC1, H3-7, HAMP, HEPHL1, HSD11B1, HSPB1, HTD2, HUS1B, IFITM10, IL22RA1, INHA, INHBA, INSL3, ISM2, ITGAM, JAML, KBTBD13, KLK12, KRT80, LEP, LHFPL7, LRIT3, LRRTM2,
MAB21L3, MAS1, MBOAT4, MEGF10-DT, MINAR2, MMP20, MS4A12, MS4A6E, MUC17, MUCL3, MYO1G, NANOS3, NCKAP1L, NFKBIE, NIPAL4, NKX6-1, NLRP6, NNAT, NOD2, NR4A3, OR2A25, OR2A42, OR2A5, OR52N2, OR56A4,
OR5H6, P2RX2, PAX5, PCDHGA11, PCDHGA9, PCDHGB5, PDE7B, PIK3CG, PIK3R2, PKHD1L1, PLAAT2, POM121L2, POPDC2, POU4F1, POU5F1B, PPBP, PPM1G, PPP2CB, PPP3CC, PRAM1, PRELP, PRKAB1, PROP1, PRSS54, PRTN3,
PRUNE2, PSPN, PTPN7, PZP, RABAC1, RAD9B, RANBP6, RNF112, RRAD, SAMD11, SAXO5, SERPINA11, SERPINB4, SHCBP1L, SHD, SLC17A3, SLC22A10, SLC2A2, SLC38A8, SLC6A1, SLC6A7, SLCO1C1, SLITRK1, SLX1B, SMCO1,
SMCO3, SMIM31, SMPD1, SPATA31E1, SPINK6, SPP2, SPRY3, SRD5A2, STRN3, SUMO4, SVOP, TAFA5, TAS2R13, TBC1D3L, TCN2, TEX29, TLCD3A, TLR7, TMCO1, TMEM236, TMEM31, TMIGD2, TMPRSS12, TPI1, TPTE,
TRAM1, TREH, TRMT112, TRPV6, TTC27, TUBA3D, TULP3, UBA7, UPF3B, UTS2, VCX3B, VEZT, VWA7, VXN, WAS, WDR83OS, WNT4, XRN1, ZBTB16, ZCCHC12, ZNF43, ZSCAN10
